# BRD-K30993697_-666_HT29_6.0_h_10.0_um

Organism: Homo sapiens
Source: Harmonizome dataset LINCS L1000 CMAP Signatures of Differentially Expressed Genes for Small Molecules
Set type: small molecule perturbation
Association: gene-small molecule associations by differential expression of gene following small molecule perturbation
Measurement: gene expression by L1000 assay

Increased expression (31):
1060P11.3 AKR1C1 BHLHE41 CAMK2N1 CAST CKB CLU CYCS DLK1 DPP4 DUSP5 FHOD3 HERPUD1 HSPA1A IGKV4-1 IL10RA JAG1 LAMP2 LOC100505650 MME MT1M NEFL NT5E PPP1R3C PRNP
SLC16A1 TMEM158 TXNRD1 UBE2L6 XIST ZNF331

Decreased expression (21):
- ACACB (acetyl-CoA carboxylase beta)
- ALOX5AP (arachidonate 5-lipoxygenase activating protein)
- CD59 (CD59 molecule (CD59 blood group))
- CDKN2C (cyclin dependent kinase inhibitor 2C)
- CEACAM5 (CEA cell adhesion molecule 5)
- CLTB (clathrin light chain B)
- CXCL8 (C-X-C motif chemokine ligand 8)
- FABP5 (fatty acid binding protein 5)
- GPX3 (glutathione peroxidase 3)
- ITM2A (integral membrane protein 2A)
- PIP (prolactin induced protein)
- PPARG (peroxisome proliferator activated receptor gamma)
- PRSS3 (serine protease 3)
- PTPRN2 (protein tyrosine phosphatase receptor type N2)
- REG1A (regenerating family member 1 alpha)
- RGS2 (regulator of G protein signaling 2)
- RPS4Y1 (ribosomal protein S4 Y-linked 1)
- SCGB2A2 (secretoglobin family 2A member 2)
- SERPINE2 (serpin family E member 2)
- TFF3 (trefoil factor 3)
- TPSAB1 (tryptase alpha/beta 1)
